Organism: Mus musculus
Source: Enrichr library RNAseq Automatic GEO Signatures Mouse
Set type: genes differentially expressed between conditions of a GEO RNA-seq study

Up-regulated or higher (250):
Gns, Pkd1, Ppp3cc, Rgs10, Bambi, Tfec, Bcl2l11, Ctnna1, Cx3cl1, Man1a, Aldh16a1, Renbp, Tpst2, Psap, Rai14, Bmp2k, Chpt1, Tgoln1, Lamp1, Tspan14, Nsun4, Itsn1, Plekhm1, Anxa1, Bscl2,
Ahnak, Fcer1g, Nfat5, Plekho2, Vps13c, Arl6ip1, Mbnl1, Marchf2, Ctsc, Necap2, Wls, Hacd4, Slc44a2, Fuca1, Saa3, Brf1, Atg12, Nfatc1, Hps3, Fam219a, Tulp4, Ctsb, Glce, Fnta, Reep3,
Clcn4, Rara, Ly6e, Trim3, Nrm, Golm1, Ndufaf7, Plbd2, Upf3a, Ugt1a7c, Pole4, Cryl1, Tgfbr1, Meaf6, Tmed8, Pdlim5, Zxda, Sumf1, Trim30d, Clcn7, Pigs, RP23-145I16.3, Tor1b, Ripk1, Pttg1ip,
Pfn2, Socs2, Amot, Cirbp, Marchf8, Herc3, Vps8, Eif4e3, Pitpna, Ocel1, Rcn2, Slc66a1, Snap47, Dnase1l1, Klhl5, Nfix, Dock4, Parp14, Lactb, Saraf, Hgsnat, Twsg1, Slc23a2, Ifngr2, Hpgd,
Aldh4a1, Inpp4a, Sgsh, Prr13, Ldlrad3, Slc2a13, Slfn9, Niban2, Cobll1, Smap2, Mfge8, Cib1, Mknk2, Hps5, Rnf220, Anxa5, St8sia4, Tfe3, Slc44a1, Pbxip1, Gm20661, Smurf2, Entpd5, Slc2a6, Lfng,
Leprot, Mfsd11, Slc4a2, Naip5, Mknk1, BC005537, Akr7a5, Atp7a, Fnip2, Txndc16, Gm42420, Gng10, C2cd2l, Tmem181b-ps, Tmem43, Pias3, Ski, Fth1, Cdc42se2, Snap29, Abhd15, Lyz2, Pgm2l1, 6430548M08Rik, Trp53inp2,
Anxa6, Pip4k2a, Man2b1, Atrnl1, Retreg3, Ddhd2, Otulinl, Cmtm6, Skap2, Gnptg, Mprip, Habp4, Mob1a, Nrp1, Wfdc17, Irgm1, Rap2b, Vwa5a, Ppt1, Stam, Slc37a3, Stard5, Synj1, Pon2, Trio,
Snx1, Ap1s2, Sh3bp5, Ctsl, Xdh, B3glct, Ngly1, Gm20605, Lats2, H1f2, Rgs3, Lonrf3, Sfn, Npc1, Gpr146, Rmc1, Degs1, Lyn, Zfp619, Arhgap31, Il10rb, Rabep1, Dpp7, Cpt1a, Vdr,
Ddrgk1, Tmem50b, Glmp, Notch2, Dynll2, Cyria, Plxna3, Specc1l, Ftl1, Atp6v0a1, Nrg2, Trim30a, Stard9, Ostm1, Miga1, Mfsd6, Ppargc1a, Parp12, Srd5a3, Mcm9, Kremen1, Trafd1, Zxdb, Irf7, Macir,
Donson, Snrk, Abcb1a, Sh3glb1, Aplp2, Smad7, Taf4, Tbc1d20, Sh2b3, Trim21, Slfn5, Sort1, Fancl, Arl4c, Slc29a1, Crim1, Ankrd35, Ctsd, Tsg101, Atp6v1b2, Tpp1, Trim26, Myo5a, Lasp1, Ankrd23

Down-regulated or lower (250):
Pdia5, Fcgr4, Me2, Gm20479, Col5a3, Afap1l1, Pde7b, Rtkn, Rnf125, Pvrig, Tmem119, Pparg, Scrn2, Rps6ka2, Gpr84, Top1mt, Gatm, Gm5559, Cldn15, Map4k1, Hrh1, Otogl, A930003A15Rik, Tex2, Mamdc2,
Rhobtb3, 1700012B09Rik, Erg, Fn1, Chrm3, Ttc21a, Tnnt1, Rab7b, Chd3, Rab29, Gstt2, Gm5940, Cd84, Elfn2, Cavin1, Tle1, Ift70a2, Mgam, Echdc2, Mapk4, Gas2, Gpr55, Tg, Dipk1b, Ydjc,
Erich5, Tmc7, Slc26a8, Ubash3a, Tnfrsf26, Unc13d, Bcat2, Cdc34, Dixdc1, Alas1, Tmem125, Thbs1, Cd79b, Lair1, Sbf2, Slc19a1, Tmem37, Serpina1e, P2rx3, Cd33, Bcor, Tnk1, GM43738, Dbn1, Tfr2,
Atg9b, Brd8dc, Myef2, Adm2, Plekhh2, Stab1, Nlrp12, Stap1, Slc6a13, Mrpl19, B4galt6, Gm10232, Kif3c, Mif, Pogk, Il18rap, Prom1, Kcnip3, Rnase10, Cebpe, G0s2, Peli2, Ttpa, Ptch2, Srgn,
Rbbp9, Spns3, Lct, Tspan4, Rtl6, Galnt6, Fabp4, Gm4294, Ca12, Il1rl2, Csprs, Stk19-ps1, 4930486L24Rik, Siglecf, Dlc1, Ecel1, Stard4, Ryr1, Gm2058, Ccr7, Ganc, Olfm4, Galk1, Oxnad1, Schip1,
Gm28635, Il21r, Cryz, Pmvk, Tm7sf3, Jcad, Strbp, Clec12a, Angptl8, Kcnq5, Alpk3, Pdlim1, BC117090, Slc13a5, Aldh3b1, Def8, Igf2bp2, Tmem40, Tacc2, Cst7, Notch3, Il12rb2, Ccm2l, Ruvbl2, Dio2,
Net1, Xrcc5, Adra2a, Hapln4, Acy3, Dtwd1, Slc7a11, Tnfrsf8, Rbm44, Bcl2a1a, Ly6a2, Cyp11a1, Fmnl2, Fdps, Lhfpl2, Chst11, Slc32a1, Nme4, Afp, Slamf9, Speg, Cela1, Ppp1r42, Adss1, Mgll,
Camp, Mtfp1, BC021767, Vcam1, Bcat1, Marveld1, Pgbd1, Lig3, Col5a1, Dnmt3l, 1700030K09Rik, Kcnh5, Ticam2, Kif1a, Anxa11, Fndc3a, Dctd, Tbc1d2, Lgalsl, Acox2, Plxnd1, Fbxo27, Pilra, Septin1, Ifit2,
Glod5, Susd1, F13a1, Slc16a14, Pygm, Gm12033, Dmkn, Asb4, Tmprss3, Dnajc6, Myh14, Lonp1, Pik3c2b, Nsdhl, Zc4h2, Prss57, Fsip2l, Armcx4, As3mt, Zfp248, Septin5, Bcar1, Dnajc22, Mreg, Ffar2,
Cfap57, Scnn1a, Gm3883, Nmur1, Slc6a12, Syne1, Mthfd1l, Fkbp11, Tiam1, Ttc39b, Impdh1, Spocd1, Adam3, Cyp2a5, Glra3, Slc39a8, Palm, F5, 4930438A08Rik, Tmem9, Rpl9-ps6, Dars1, Slc5a11, Elane, Myo18b

Gene set: Mll1 Mll Play Mllleukemic GSE68822 2
Study: GSE68822
